HIVEP2
Homo sapiens, Harmonizome dataset CM4AI KOLF21J CRISPRi Gene Perturbation Atlas

human immunodeficiency virus type I enhancer binding protein 2. This gene encodes a member of a family of closely related, large, zinc finger-containing transcription factors. The encoded protein regulates transcription by binding to regulatory regions of various cellular and viral genes that maybe involved in growth, development and metastasis. The protein contains the ZAS domain comprised of two widely separated regions of zinc finger motifs, a stretch of highly acidic amino acids and a serine/threonine-rich sequence. [provided by RefSeq, Nov 2012] (NCBI Entrez Gene Database, 3097)

Set type: gene perturbation
Association: gene-gene perturbation associations by differential expression of gene A following perturbation of gene B
Measurement: gene expression by RNA-seq

Increased expression (191):
SERPINA5, C11orf96, ANKRD61, ACE2, TMEM45B, TPSG1, CCR3, PROX2, ENTPD3, SLC22A8, AMBP, HBZ, CBX4, CTRC, TMEM270, AKR7A3, WDR64, OR2AG1, BSND, TDRD6, HSD3B2, OR52A5, SPINK6, TNFRSF6B, GLUD2,
SLC22A13, TEX13B, FOXI1, SH2D6, CEP295NL, ARSF, ALDH8A1, PMCH, EPHB3, TDO2, MYL4, PRDM12, OC90, FABP12, CRH, RGPD4, TMEM217, MS4A15, NOTUM, SFTPC, RFPL2, TRIM77, FGF9, SERPINA11, SMLR1,
C16orf90, RD3, PNLIPRP3, YIPF7, H2BC1, TCIM, CLXN, TERB1, H2BW1, CFAP276, GLYATL1B, SPAAR, FAM240A, GOLGA8R, CCDC190, RDH8, ZNF492, CD300E, ATP13A5, CLDN9, ITK, ERVFRD-1, CD79A, IL5, GJD4,
LRRC70, RNF183, DYNLRB2, OR52E4, DOK7, LOC122394732, GAS2L2, SH2D4B, PKDREJ, TRADD, DUOX2, SYNE3, LCT, OR56A4, SMIM23, APOF, OR3A1, ELANE, TBC1D28, RGR, TECRL, POU3F3, APOC2, IRGM, KCNA5,
GSC2, CSF1R, PSG8, LHX9, CTSS, NT5C1B, SI, PRR35, CHRNA1, CHRNA2, PROK1, TRIML1, BCO1, ODF4, DCAF8L2, CLCA1, AOC1, STOML3, OR14A16, CD80, SSX1, PRSS33, ZPLD1, TGM4, ADRA1B,
IFNE, TSSK1B, HIGD1C, SOST, ADAM20, GH1, GH2, POTEF, GPR78, TOMM20L, DIP2B, PSD3, CIB1, SLC7A2, SHISAL1, FAM107B, TIMMDC1, KCNQ5, WRN, TMEM185A, POFUT3, SYNPR, C9orf152, TMPRSS11D, RHOXF2,
KCNH3, BAHD1, ATP6V0E2, HLA-DMA, SACK1F, FAM185A, RNASEL, FOLR1, KLHL31, RNF17, KRT222, SFXN3, PGAM2, GGACT, ZGLP1, ACTA1, MAP7, PLPP6, DNAH10, SLC26A1, PHLPP2, SPATA22, ZNF16, BRD9, LRRC9,
GPR107, TBC1D2, WDR37, TFE3, PHF6, POTEI, MT2A, KCP, YLPM1, ZNF713, EIF3A, ERVMER34-1, NMU, RNF185, HAUS2, SIRAL2

Decreased expression (98):
- OR52N2 (olfactory receptor family 52 subfamily N member 2)
- AURKC (aurora kinase C)
- HHAT (hedgehog acyltransferase)
- IFI16 (interferon gamma inducible protein 16)
- CORIN (corin, serine peptidase)
- HTR1E (5-hydroxytryptamine receptor 1E)
- ZBTB42 (zinc finger and BTB domain containing 42)
- ARSI (arylsulfatase family member I)
- BMP2 (bone morphogenetic protein 2)
- COL16A1 (collagen type XVI alpha 1 chain)
- TDRD12 (tudor domain containing 12)
- LRRC45 (leucine rich repeat containing 45)
- H4C2 (H4 clustered histone 2)
- ARHGAP36 (Rho GTPase activating protein 36)
- CD164L2 (CD164 molecule like 2)
- PANO1 (proapoptotic nucleolar protein 1)
- SH2D7 (SH2 domain containing 7)
- ARGFX (arginine-fifty homeobox)
- AMDHD1 (amidohydrolase domain containing 1)
- TCN1 (transcobalamin 1)
- AHSG (alpha 2-HS glycoprotein)
- FAM167A (family with sequence similarity 167 member A)
- RP1 (RP1 axonemal microtubule associated)
- GGN (gametogenetin)
- DCST1 (DC-STAMP domain containing 1)
- TMEM215 (transmembrane protein 215)
- FNDC1 (fibronectin type III domain containing 1)
- FPR3 (formyl peptide receptor 3)
- GPR146 (G protein-coupled receptor 146)
- MDGA1 (MAM domain containing glycosylphosphatidylinositol anchor 1)
- PCDH12 (protocadherin 12)
- BAIAP2L2 (BAR/IMD domain containing adaptor protein 2 like 2)
- H3C13 (H3 clustered histone 13)
- ADAM7 (ADAM metallopeptidase domain 7)
- NPFF (neuropeptide FF-amide peptide precursor)
- LECT2 (leukocyte cell derived chemotaxin 2)
- RTBDN (retbindin)
- TTC36 (tetratricopeptide repeat domain 36)
- CHRD (chordin)
- PRRT4 (proline rich transmembrane protein 4)
- KCNH6 (potassium voltage-gated channel subfamily H member 6)
- TCEAL9 (transcription elongation factor A like 9)
- ZNF32 (zinc finger protein 32)
- RGS5 (regulator of G protein signaling 5)
- LARGE2 (LARGE xylosyl- and glucuronyltransferase 2)
- CERS5 (ceramide synthase 5)
- CTDP1 (CTD phosphatase 1)
- C10orf95 (chromosome 10 open reading frame 95)
- SRSF3 (serine and arginine rich splicing factor 3)
- LRP2 (LDL receptor related protein 2)
- ARMCX1 (armadillo repeat containing X-linked 1)
- SLC35G1 (solute carrier family 35 member G1)
- NRARP (NOTCH regulated ankyrin repeat protein)
- GARIN1B (golgi associated RAB2 interactor 1B)
- RAD51 (RAD51 recombinase)
- RAB39A (RAB39A, member RAS oncogene family)
- GDPD5 (glycerophosphodiester phosphodiesterase domain containing 5)
- GTF2B (general transcription factor IIB)
- ZNF860 (zinc finger protein 860)
- MIXL1 (Mix paired-like homeobox)
- POGLUT3 (protein O-glucosyltransferase 3)
- PRKD2 (protein kinase D2)
- PTPN21 (protein tyrosine phosphatase non-receptor type 21)
- FARS2 (phenylalanyl-tRNA synthetase 2, mitochondrial)
- PHKA2 (phosphorylase kinase regulatory subunit alpha 2)
- FAM156A (family with sequence similarity 156 member A)
- SYNGAP1 (synaptic Ras GTPase activating protein 1)
- SYT12 (synaptotagmin 12)
- NTMT2 (N-terminal Xaa-Pro-Lys N-methyltransferase 2)
- C4orf50 (chromosome 4 open reading frame 50)
- TMEM190 (transmembrane protein 190)
- MID2 (midline 2)
- OR2AG2 (olfactory receptor family 2 subfamily AG member 2)
- MYCT1 (MYC target 1)
- SULT1A2 (sulfotransferase family 1A member 2)
- ADH6 (alcohol dehydrogenase 6 (class V))
- PHYKPL (5-phosphohydroxy-L-lysine phospho-lyase)
- FAM110D (family with sequence similarity 110 member D)
- CRYBA4 (crystallin beta A4)
- LYSET (lysosomal enzyme trafficking factor)
- APH1B (aph-1B gamma-secretase subunit)
- CD200R1L (CD200 receptor 1 like)
- VILL (villin like)
- NR1I2 (nuclear receptor subfamily 1 group I member 2)
- SYTL5 (synaptotagmin like 5)
- KLRB1 (killer cell lectin like receptor B1)
- GPA33 (glycoprotein A33)
- NR3C2 (nuclear receptor subfamily 3 group C member 2)
- CALB1 (calbindin 1)
- SPRYD4 (SPRY domain containing 4)
- CLYBL (citramalyl-CoA lyase)
- RARB (retinoic acid receptor beta)
- MACIR (macrophage immunometabolism regulator)
- PPP5C (protein phosphatase 5 catalytic subunit)
- CHD9NB (CHD9 neighbor)
- EARS2 (glutamyl-tRNA synthetase 2, mitochondrial)
- KCNK6 (potassium two pore domain channel subfamily K member 6)
- TARDBP (TAR DNA binding protein)
